Organism: Homo sapiens
Source: Enrichr library RNAseq Automatic GEO Signatures Human
Set type: genes differentially expressed between conditions of a GEO RNA-seq study

Up-regulated or higher (250):
AC009950.1, AC025335.1, ACKR3, ACTA2, ADAP1, ADAR, ADIPOR2, AGAP10P, AKR1B1, ANAPC1, ANKLE1, ANKS1A, ANO1, APOBEC3F, APOL1, APOL2, APOL3, APOL6, ARHGAP6, ARL17A, ASAH1, ASCC3, ATF3, ATP10A, BASP1,
BATF2, BBC3, BP-21264C1.1, BTG1, BTG2, BTG3, BTN3A1, C6orf62, CAPN3, CCDC146, CCN2, CCNG1, CD109, CDC50A, CEACAM1, CEBPD, CHPT1, CISH, CITED2, CLEC18B, CMBL, CMPK2, COL4A1, COL4A5, COLEC10,
COQ6, CRISP2, CSF1, CSTF3, CTSC, CTSS, CXCL10, CYB5D2, CYFIP2, DNAH5, DOCK6, DSP, DTX3L, E2F7, EDA2R, EDN3, EFNB1, EIF2AK2, EPSTI1, ETS2, FAS, FBXL5, FBXO22, FBXO6, FGFR2,
FRG2, FYB1, GAB2, GBP1, GBP2, GBP3, GBP4, GBP5, GDF15, GDNF, GLS, GOLM1, GSDMA, HAND1, HELZ2, HERC5, HGSNAT, HK2, HLA-E, HOXA10, HOXC10, HOXC9, IDO1, IFI30, IFI44,
IFI6, IFIH1, IFIT3, IFIT5, INMT, IRAG1, IRF1, IRF7, JCAD, KIF26B, KIT, LAP3, LDB3, LIF, LMO2, LRATD1, LRMDA, LRRC32, MAFB, MATN2, MDM2, METRNL, METTL25B, MLKL, MPP4,
MS4A7, MX1, MYCN, MYO3B, N4BP2L1, NAV2, NDUFAF8, NGFR, NLRC5, NMI, NOTCH1, NUAK1, NUDCD2, OAS1, OAS2, OAS3, OASL, OGFR, PAG1, PARP14, PARP9, PATL2, PCGF1, PDE4A, PDE4C,
PDIA4, PGM5, PHACTR2, PHLDA3, PHLDB3, PLA1A, PLAGL1, PLAU, PLEKHF2, PLK2, PLSCR1, PLXNA2, POLH, PPFIA1, PPP1R10, PRKX, PRKY, PTCH1, PTP4A1, RAB31, RABGEF1, RAI1, RALB, RBMXL1, RHOB,
RIC8B, RIGI, RND3, RNF19B, RNF213, RNF217, RP1-34B20.21, RP11-44F14.1, RPS19, RPS27L, RRM2B, RSAD2, RTL5, RTP4, SAFB2, SAMD9, SAMD9L, SAMHD1, SAT1, SEMA3F, SESN2, SFMBT2, SHISAL1, SIGLEC15, SLC14A1,
SLC22A20P, SLC25A30, SLC39A9, SLC4A4, SOCS1, SPSB1, SREBF2, STAT1, STAT3, STK17A, SULF2, TAF3, TAP2, TBX5, TCF4, TENT5A, TLE1, TLE3, TLR7, TMEM40, TNFRSF10B, TNFRSF14, TNFRSF21, TNFSF10, TP53I3,
TP53INP1, TRIAP1, TRIB2, TRIM14, TRIM22, TRIM25, TRIM5, TSPAN5, TTLL2, TYMS, UHMK1, ULK4, USP18, VAV2, WARS1, WDPCP, WIPF2, WTAPP1, XAF1, XPC, ZBTB40, ZFP36, ZMAT3, ZSCAN21, ZSCAN32

Down-regulated or lower (250):
EXOSC5, DEDD2, AOX2P, CHRNB4, TIMELESS, GTF2IP1, PMM1, NCAPG, ANKRD9, PGP, ZWINT, CFL2, PBK, GSTM4, DNAAF8, ZNF563, MARCHF9, MLF1, CEP152, SPATA33, MYBL2, ZNF713, RFC2, ERGIC2, ANLN,
TMPRSS12, POLA2, RFC3, KHK, ABO, SMIM10, HAUS5, TACC3, CENPW, VARS2, CFAP36, DIXDC1, OXTR, EEF1E1, CDHR2, RPA3, CAPN8, DUT, ARGFXP1, SLC7A9, E2F8, BCKDK, MCM5, MEX3A, PLEKHO1,
RPL39L, DHFR, ARHGEF25, ANO7, GNG4, POLD3, C8orf82, ZNF512B, SLC14A2, MLYCD, CENPQ, ENHO, GRK6, POC1A, EXOSC9, NADK2, DDAH2, ZNF559, MAPRE2, ACTR6, PPP1R9A, CASP16P, ZNF90P1, TSFM, NLRP12,
TREX2, CEP57, ZNF350, MELTF, HFE, TOPBP1, SNRNP25, ELOF1, LHX1, POLR2I, MAPK12, ITFG2, XPO5, CDK20, SLC25A10, PRMT9, SYCP2, KIF15, TNIK, APOD, PRPF40B, PDE9A, RPL22L1, RPUSD1, TRIP13,
CDK2, GP1BB, RRM2, RECQL4, CIAO2A, CCDC117, TVP23A, ACP6, PHF19, LCORL, UBXN7, PPEF2, CHAF1A, CNTROB, ASF1B, APOLD1, TMEM45B, RP11-454F8.2, MKI67, GINS2, GGCT, CDCA4, ZNF483, SLF1, MCM2,
MRPL13, ATAD2, MPP2, PCLAF, MAPK9, TUBA4A, QTRT2, BRCA1, RP9, PRMT5, PXMP4, SHPRH, TET1, THBS2, UNG, CCDC9B, CENPM, E2F1, SHCBP1, HSPB1, ZNF709, ANKRD30B, XRCC2, FAM174B, KIF20B,
OXNAD1, CPXM2, NASP, ANKRD26, LRRC19, TEDC2, DCTPP1, CYP4F12, CCNE2, CCDC134, KCNMB3, RNASEH2A, HAUS1, DSN1, CIP2A, AC000095.12, ICMT, FEN1, TBC1D25, RFC5, CCNB2, TTC7A, FAM133A, PMF1, CTD-3105H18.14,
NFKBID, GS1-393G12.13, LAMTOR2, AP2A1, PDK2, MESP1, MCAT, ZNF589, TPTE2P1, MAD2L2, SYTL4, JHY, POLE, EXOC6, ACADS, TK1, NFATC1, SCCPDH, CCDC34, TOPORS, UBE3A, LRRCC1, MCM7, APC, KIF22,
COQ9, PIMREG, BARD1, CDC6, MND1, C19orf48P, AVPR1A, RAD51AP1, MLX, SH2D4A, CDT1, TIFA, MCM6, PAQR4, IFT27, PKMYT1, DPF1, RP11-619A10.1, TP73, RFT1, ZNF48, EEF1AKMT2, CHTF18, RHNO1, CDK5RAP2,
SMC2, FAM111B, LSMEM2, NDUFA5, SV2A, WDR76, HOOK1, TEDC1, SHMT2, GNL1, CFD, SLF2, CCDC15, APBB1, WDR54, SPC24, TCF19, MCM3, MCM4, DRC11, LMCD1, TSACC, ARRB1, ANKRD28, NR4A1

Gene set: Gist Cycle Dysregulation High-Risk GSE59841 1
Study: GSE59841
